CPC005 A375 6H-dihydrexidine hydrochloride-10.0
Homo sapiens, Enrichr library LINCS L1000 Chem Pert

Set type: genes differentially expressed after treatment with a drug or compound
Resource: https://clue.io/

Up-regulated or higher (62):
RASGRF1, CDC14B, AFF1, COL1A2, NR4A3, ASGR2, CASKIN2, COMT, BBS10, CD7, DRD1, NPRL3, COCH, CRYGC, ETF1, TMEM231, KDM3A, ANKRD12, DCAF11, ALDH3A1, HUS1, ERAP1, TMEM230, ALOX5AP, NFIB,
TCF12, DCTD, CXCR4, CASP1, CRYGB, YIPF1, B9D2, IER3IP1, DUSP7, ENPP1, AP3S2, SOS2, CDK6, MLEC, HBS1L, NTRK2, HPCAL4, ITGB5, RASA1, NQO2, MARS1, HLA-DRA, BNC2, MEIS3P1, ADRB3,
EP300, TBC1D1, GFUS, BMAL1, BBS4, APMAP, CLN3, PPBP, MTMR7, H2AC11, ETHE1, DTNB

Down-regulated or lower (23):
ACOX1 ACVR1B APBB2 APOBEC3A ARHGAP25 BAHD1 BCR BLVRB C2 CBLB CBX3 DDR1 DKK3 DTNA FASTKD5 FGFR4 GPX1 H2BC8 HAVCR1 HEY1 NOSIP RUVBL1 STMN1
